Gene set: Genes Down-Regulated In Expression In Retina Of 9 Wk R6/2 HD Mice GSE3634
Species: Homo sapiens
Database: Enrichr library HDSigDB Human 2021
Study: GSE3634
Set type: gene signatures collected for Huntington's disease research
Resource: https://www.hdinhd.org/

Genes (90):
- ADIPOR1 (adiponectin receptor 1)
- AP2A2 (adaptor related protein complex 2 subunit alpha 2)
- AQP1 (aquaporin 1 (Colton blood group))
- ARR3 (arrestin 3)
- BIRC8 (baculoviral IAP repeat containing 8)
- CABP1 (calcium binding protein 1)
- CABP5 (calcium binding protein 5)
- CACNA2D3 (calcium voltage-gated channel auxiliary subunit alpha2delta 3)
- CALB2 (calbindin 2)
- CARTPT (CART prepropeptide)
- CELA2A (chymotrypsin like elastase 2A)
- CELA2B (chymotrypsin like elastase 2B)
- CHRNA3 (cholinergic receptor nicotinic alpha 3 subunit)
- CHRNA6 (cholinergic receptor nicotinic alpha 6 subunit)
- CKMT1A (creatine kinase, mitochondrial 1A)
- CKMT1B (creatine kinase, mitochondrial 1B)
- COL5A2 (collagen type V alpha 2 chain)
- CSDC2 (cold shock domain containing C2)
- CSRP3 (cysteine and glycine rich protein 3)
- CXCL14 (C-X-C motif chemokine ligand 14)
- CYP51A1 (cytochrome P450 family 51 subfamily A member 1)
- DBP (D-box binding PAR bZIP transcription factor)
- DPF3 (double PHD fingers 3)
- DPPA4 (developmental pluripotency associated 4)
- ESRRB (estrogen related receptor beta)
- FGF1 (fibroblast growth factor 1)
- FGF17 (fibroblast growth factor 17)
- FNDC1 (fibronectin type III domain containing 1)
- GNAT2 (G protein subunit alpha transducin 2)
- GPSM3 (G protein signaling modulator 3)
- GRK1 (G protein-coupled receptor kinase 1)
- GRTP1 (growth hormone regulated TBC protein 1)
- GUCD1 (guanylyl cyclase domain containing 1)
- HBA1 (hemoglobin subunit alpha 1)
- HBA2 (hemoglobin subunit alpha 2)
- HUNK (hormonally up-regulated Neu-associated kinase)
- IGFBP4 (insulin like growth factor binding protein 4)
- KCNB1 (potassium voltage-gated channel subfamily B member 1)
- KCNE2 (potassium voltage-gated channel subfamily E regulatory subunit 2)
- KCNIP1 (potassium voltage-gated channel interacting protein 1)
- KCNJ14 (potassium inwardly rectifying channel subfamily J member 14)
- KPNA2 (karyopherin subunit alpha 2)
- LPL (lipoprotein lipase)
- LYNX1 (Ly6/neurotoxin 1)
- LYNX1-SLURP2 (LYNX1-SLURP2 readthrough)
- MEF2C (myocyte enhancer factor 2C)
- MGLL (monoglyceride lipase)
- NGFR (nerve growth factor receptor)
- NXPH1 (neurexophilin 1)
- OPN1LW (opsin 1, long wave sensitive)
- OPN1MW (opsin 1, medium wave sensitive)
- OPN1MW2 (opsin 1, medium wave sensitive 2)
- OPN1MW3 (opsin 1, medium wave sensitive 3)
- OPN1SW (opsin 1, short wave sensitive)
- PAX6 (paired box 6)
- PCP2 (Purkinje cell protein 2)
- PDE6H (phosphodiesterase 6H)
- PLPP2 (phospholipid phosphatase 2)
- POLG2 (DNA polymerase gamma 2, accessory subunit)
- POLR3K (RNA polymerase III subunit K)
- PPP2R5C (protein phosphatase 2 regulatory subunit B'gamma)
- PRIMA1 (proline rich membrane anchor 1)
- PTPRK (protein tyrosine phosphatase receptor type K)
- RABGEF1 (RAB guanine nucleotide exchange factor 1)
- RASD2 (RASD family member 2)
- RDH12 (retinol dehydrogenase 12)
- REEP6 (receptor accessory protein 6)
- RGS4 (regulator of G protein signaling 4)
- RHO (rhodopsin)
- RNF123 (ring finger protein 123)
- ROM1 (retinal outer segment membrane protein 1)
- RPRM (reprimo, TP53 dependent G2 arrest mediator homolog)
- RTBDN (retbindin)
- SAMD11 (sterile alpha motif domain containing 11)
- SERINC4 (serine incorporator 4)
- SPAG5 (sperm associated antigen 5)
- SSBP4 (single stranded DNA binding protein 4)
- STAC2 (SH3 and cysteine rich domain 2)
- STK35 (serine/threonine kinase 35)
- TAC3 (tachykinin precursor 3)
- TDRD7 (tudor domain containing 7)
- TFAP2A (transcription factor AP-2 alpha)
- TMLHE (trimethyllysine hydroxylase, epsilon)
- TNFSF12 (TNF superfamily member 12)
- TNFSF12-TNFSF13 (TNFSF12-TNFSF13 readthrough)
- TNFSF13 (TNF superfamily member 13)
- UCKL1 (uridine-cytidine kinase 1 like 1)
- VIP (vasoactive intestinal peptide)
- WNT10A (Wnt family member 10A)
- XIAP (X-linked inhibitor of apoptosis)
